# BRAF DRUG HUMAN GSE50791 SAMPLE 2545

Organism: Homo sapiens
Source: KEA3, kinase perturbations GEO library
Content: genes that change after a single kinase is perturbed (GEO study)

Genes (297):
PLAAT3, POMP, HPRT1, PGK1, HSP90AA1, NPM3, AP2S1, CSE1L, SNRNP70, ANP32B, CEBPB, PTBP1, MIF, DPYSL2, CCT2, TNFRSF12A, BZW2, CCNB2, STIP1, ADAP1, PSMB4, DDX39A, RPS3, ANXA10, COPRS,
F2R, TESC, TPI1P2, HSPE1, GLRX5, LRP8, TIMP1, RPL35, PPP1R14B, TMSB4X, LAIR1, HSPA8, CYC1, TUBB, SFT2D1, TBCA, PSMB2, YARS1, AURKAIP1, PRDX4, UTP4, EIF4A1, CKLF, EEF1B2, RPL18A,
FAM50A, NUCLEOLIN, SCNN1A, MDH2, DDX21, RPS7, GSTO1, DNMT1, TAGLN2, CKS1B, CALM2, RHEB, YBX1, SHMT2, MALL, STOML2, PRDX1, EIF3B, CCT3, CNIH4, SCD, PTDSS1, POLR2H, MRPL37, PFN1,
SLC1A5, GSPT1, PHLDA2, SQLE, POLR2F, ASNS, NOP10, PRELID1, CENPN, DCBLD2, WDR18, ENO1, IMP4, RPS15, RPL29, REXO2, RPL4, COX8A, PSMB7, ANXA2P2, TUBB4B, KPNB1, PTTG1, RPS21, SLC7A5,
PPM1G, NSUN2, IRAK1, IGFBP6, SRSF9, MCM7, ELOC, DKC1, SLC25A5, CCT8, EPRS1, ADRM1, SNRPA1, RAB5IF, LYAR, EIF3H, LY6E, IER3, EBNA1BP2, CKS2, DBNDD2, ATIC, TUBA1B, ME1, NME1,
G6PD, BOLA2, TMSB10, TOMM40, C1QBP, DNAJA1, ERRFI1, RAN, CMC2, POTEF, PLOD3, INPP1, BRIX1, GLA, MRGBP, MSN, NDUFAB1, RABEPK, SNRPD2, MRPL17, PSMB6, LDHA, RPL21, BTF3, ANXA1,
NDUFS5, GPI, CTXN1, RPL3, GAPDH, TUBA4A, CLEC2D, ZNF593, ZNF511, TKT, CDC20, TNFRSF21, PTTG3P, PPIAL4A, PLSCR3, DARS1, S100P, GTF2E2, OAZ1, PSMC2, PARK7, UBE2M, MRPL18, FBL, PSMC5,
COX17, YBX3, LDHB, TRNP1, TRIP13, IMPDH2, PSMB1, TGFBI, CAP1, PKM, NDUFAF2, PA2G4, LGALS1, SLC2A1, NTSR1, PSMA1, POLE3, CFL1, CCT7, MTAP, HNRNPD, PAICS, YWHAQ, SNRPF, TPI1,
CLDN2, PSMC1, ADSL, ATL3, RPL27, RANBP1, STRAP, H2AZ1, RPL27A, UCHL3, PFKP, PSMC3, SNRPB, HSPD1, ALDOA, CHCHD2, HNRNPAB, ALDOC, NME1-NME2, RPS5, MYC, CLIC1, SSBP1, NAA10, SERPINB1,
CIB1, PGAM1, MRPS24, MRPL13, STRA13, TM4SF1, SAT1, EIF5A, NOP56, POLR2G, STAMBPL1, GTPBP4, AHCY, PABPC1, RPSAP9, PSMB3, LDLR, SLIRP, CDCA5, EIF3I, H4C3, BCAP31, MTHFD2, ODC1, MRPS17,
DNAJC9, ANXA2, ITGB5, SET, PAM16, PSMD12, TOMM34, SEPTIN9, CDC45, SLC75A1, KLK6, HSP90AB1, BOP1, GCNT3, PHGDH, HSPH1, GARS1, RNU6-1, CEACAM1, TMA7, ACTB, RPF2, HSPA9, PUF60, FASN,
LMNA, MRPL14, RNU6-15P, TUBA1A, TXNDC17, PSMA5, NHP2, NUDC, AURKA, MANF, AGO2, SLC52A2, RPSA, TUBA1C, SNRPG, DCTPP1, CDK2AP1, JTB, CALB2, SLC16A3, CDC37, MAPK13
